Compound: ciprofibrate
Species: Homo sapiens
Database: DSigDB
Evidence: expression signature from Connectivity Map microarrays

Down in HL60 cells (1):
WSB1
